CPC014 PHH 24H-s1080-10.0
Homo sapiens, Enrichr library LINCS L1000 Chem Pert

Set type: genes differentially expressed after treatment with a drug or compound
Resource: https://clue.io/

Up-regulated or higher (35):
ABI2 ACHE ADCY2 AHR AK2 ART3 BAX BCKDHB BZW1 CHN1 CNDP2 CRELD2 CROCC CTRB2 DNAJC9 DTNB ERG FBXO11 FHL2 GLO1 GMFB GSTZ1 ITGBL1 KIF20A LST1
MYL9 PLSCR3 PTPRC RFX5 RRP1B SLC25A46 SMAD3 SYK TBXA2R THAP11

Down-regulated or lower (34):
- ALOX5AP (arachidonate 5-lipoxygenase activating protein)
- ANK2 (ankyrin 2)
- ARHGAP33 (Rho GTPase activating protein 33)
- ARID1A (AT-rich interaction domain 1A)
- ASGR2 (asialoglycoprotein receptor 2)
- ASPN (asporin)
- ATF5 (activating transcription factor 5)
- ATP9A (ATPase phospholipid transporting 9A)
- CACNA1I (calcium voltage-gated channel subunit alpha1 I)
- CAPNS1 (calpain small subunit 1)
- CAPRIN1 (cell cycle associated protein 1)
- CCDC33 (coiled-coil domain containing 33)
- CCDC40 (coiled-coil domain 40 molecular ruler complex subunit)
- CD163 (CD163 molecule)
- CPNE6 (copine 6)
- CTSE (cathepsin E)
- DENND3 (DENN domain containing 3)
- FAM149B1 (family with sequence similarity 149 member B1)
- GOLGA1 (golgin A1)
- HBB (hemoglobin subunit beta)
- HEG1 (heart development protein with EGF like domains 1)
- HTR3A (5-hydroxytryptamine receptor 3A)
- IL1R1 (interleukin 1 receptor type 1)
- KAZN (kazrin, periplakin interacting protein)
- KIR3DX1 (killer cell immunoglobulin like receptor, three Ig domains X1 (pseudogene))
- KRIT1 (KRIT1 ankyrin repeat containing)
- MRPL11 (mitochondrial ribosomal protein L11)
- NRSN2 (neurensin 2)
- RADX (RPA1 related single stranded DNA binding protein, X-linked)
- SERPINA6 (serpin family A member 6)
- TMEM109 (transmembrane protein 109)
- ZNF783 (zinc finger protein 783)
- ZNF79 (zinc finger protein 79)
- ZNHIT2 (zinc finger HIT-type containing 2)
